CPC006 U937 6H-BRD-K92317137-10.0
Homo sapiens, Enrichr library LINCS L1000 Chem Pert

Set type: genes differentially expressed after treatment with a drug or compound
Resource: https://clue.io/

Up-regulated or higher (202):
AASS ABCC6 ACO2 ADH5 ADIPOR1 ADRA2A AGO2 AGRN AKAP8L AKAP9 AMZ2 ANKRD12 ANXA2P1 AP2S1 APEH APOA1 APOE AQP1 ARFGEF1 ARHGAP12 ARHGAP32 ARHGAP33 ARHGAP35 ARIH1 ARL4C
ATP6V0A2 ATP6V1E1 ATRX AURKA BAIAP2 BATF BAZ2A BBX BMP8A BNC2 BSPRY C11ORF48 C11orf71 C21orf91 C2orf42 CALM3 CAPN10 CAPN11 CAPRIN1 CARMIL1 CCDC22 CCDC59 CCKAR CCL25 CCR9
CD36 CD84 CDHR1 CELSR3 CENPI CEP104 CEP68 CEP76 CFH CFTR CGREF1 CHMP1B CIZ1 CLCN7 CLDN7 CLEC7A CLIP1 CLN3 CLN5 CLU CNIH3 CNPY2 COL11A2 COPS7A COPZ2
COQ8B CRBN CREB1 CTSS CUL9 CUZD1 CYP2R1 DCTD DDX18 DDX28 DENR DICER1 DKK3 DMWD DPM2 DSG2 DTL DTNA EDEM3 EIF5A ELAVL1 EN1 ENSA EP300 EPHA3
EPOR ERG ERLIN1 ESR1 ESYT1 ETV2 FAH FAM131B FAM234B FBXL12 FN1 FOXC2 FUT1 FZD3 GABRB3 GABRG2 GBP2 GLRX3 GLUL GOLGA2 GRN HACD3 HAVCR1 HBB HEMK1
HNF4G HOMER2 HSP90B1 HSPH1 IGHM IL17RC IL4R ISOC1 JPT2 KIAA0753 KIF1B KIF5C KIRREL1 KLHL21 KRT34 KRT4 KXD1 LAP3 LOC644450 LOXL1 MAN2B1 MAP3K3 MAP3K7CL MELK MIA2
MIS18A MPC2 MPIG6B NAXD NFKBIB NOP16 NR0B1 NR0B2 NREP OSM OXSR1 P4HA2 PATZ1 PHGDH PIP4K2C PKP3 PLSCR3 PPID PPP2R5D PRAF2 PRB1 PRCP PTK2B PXN RAD50
REG1CP RETREG2 RFC2 RFC5 RITA1 SGCB SLC14A2 SLC19A4P SLC35A1 SMC1A SORBS3 SOX11 SYNGR3 TAF4 TAF7L TBC1D1 TBKBP1 TNK2 TRAP1 TRAPPC11 TRIM13 UBE2C VWA7 WFDC8 ZC3H7B
ZNF586 ZW10

Down-regulated or lower (81):
FKBP4, DPP6, DOT1L, ARF1, ZNF451, ABHD2, ADRB1, PTPRK, ALCAM, DDX18, EPB41L1, EXTL3, LINC00574, SCARB1, ALDH7A1, ASS1, OXCT1, EMP1, GFRA2, CTNNA1, FBP2, ATRX, MRPL19, SEC63, CTNND1,
DNAJC9, BLTP2, OXA1L, LPGAT1, HLA-DRA, PPP1R17, CPSF7, BRD4, AFM, CD80, GUCY1A1, GABRE, TRMT13, IPO13, NALF2, CDK10, ALDOA, ICA1, XBP1, ACAT1, WSB1, SGF29, CLEC1B, GAR1, KCNJ12,
GPAA1, ADRB3, GATA3, ASMT, HAND2, JADE2, ALDH9A1, EFCAB14, NRAS, SMNDC1, AUH, COPS8, PTK2, NOS2, GH1, KRT31, FFAR2, KIF22, CSH1, NRP1, EGFR, HNRNPH2, GAD1, APRT, PMS2P3,
FXR2, DGKA, ACOT7, GALR3, ARL6IP4, CDC25C
